Organism: Homo sapiens
Source: Enrichr library RNAseq Automatic GEO Signatures Human
Set type: genes differentially expressed between conditions of a GEO RNA-seq study

Up-regulated or higher (250):
PAICS, MCM4, GRIK5, RRM2, TFRC, RPS19, ZWINT, FANCI, PABPN1, MCM2, CDK6, BZW2, CENPH, H2AZ1, DDAH2, FARSA, ILF2, NEIL3, KIF15, AL589743.1, UNG, CCDC106, KLHL23, SCD, PAQR4,
TUBA1B, CKAP2L, CENPW, AC012314.1, FADS1, NME2, ALYREF, NEK2, MCRIP1, VRK1, TPX2, HMGB3, NFIX, NHP2, PCNA, SPC24, EEF1G, RPS11, ERG, MPDU1, CDC25C, NME1, UFC1, DUXAP9, PEBP1,
RAD51, ENO1, PPIAP22, ZNF428, TUBB4B, NUSAP1, SOX12, PKMYT1, H3C3, PDLIM1, B4GALT2, HELLS, CDC25A, FBXO43, ACBD6, UHRF1, COX5A, MAZ, CKS2, TPI1, BIRC5, AC012314.3, TYMS, PSMB7, CENPS-CORT,
PMF1, SPINT2, LAGE3, BTG3, POC1A, CD82, MAD2L1, DNMT3B, RCC1, H2AX, CDT1, RAB13, CHCHD2, CDK4, LSM5, NCAPG, DYNC2I2, FOXM1, GYPC, EMID1, LDHA, AC012314.6, AC255361.1, H2AC14, HMGB2,
CLIC1, DIAPH3, KIF4A, FAH, CCDC34, EBPL, E2F8, CCT7, TICRR, MACROD1, EGFL7, DYRK3, PHB1, IMPDH2, STMN1, MYL6B, WT1, DEPDC1, HNRNPA1, TCF19, ERGIC3, GCAT, NME4, DHFR, CCDC124,
MND1, H2AZ2, AURKB, PSMG1, ZNF768, HMGN2, ACAT1, MRPL37, FEN1, BUB1B, TOP2A, TRAIP, ANLN, MRPL11, RPS3, GAPDH, DUT, IFI27L1, SNRPD2, PPP1R14B, SOX4, IQGAP3, MKI67, TM7SF3, HDGF,
SCCPDH, AARSD1, ORC6, PPIA, MCM6, FBL, CHAF1A, CDCA3, TIMP3, PA2G4, TROAP, UROD, MDH2, NPW, LSM4, RPS5, RPL18, AHCY, AC012314.5, ALDH7A1, AK2, RMI2, SNRPD1, TMEM44, UCK2,
KIF2C, ARMH1, RNASEH2A, PRDX6, CKS1B, SEM1, DTL, TUBB, PRDX5, KPNA2, HROB, BAX, H1-0, ARHGAP11A, KCNK5, NDUFS3, MIF, RPS18, DDX49, TXN, LYL1, RBFA, BRIP1, CD34, HADH,
RUVBL2, FADS2, TK1, C19orf48P, CCNB1IP1, CYC1, FABP5P7, RPLP0, TRIM24, ZNF787, NUDT1, PTH2R, PPIH, CCNB2, PTTG1, SPAG5, MNS1, POGLUT2, BEX1, LRP5, IFRD2, CIT, UQCRH, SNRPF, APEX1,
PCLAF, MYB, PRC1, RRM1, LSM2, HJURP, MCM7, AC012314.4, SNRPC, RFC2, PRDX4, SVOPL, POLD2, POLQ, TCEAL9, SKA3, CDCA5, CDC45, THOP1, AC012314.2, PES1, MELK, RACGAP1, RPL36, NPM3

Down-regulated or lower (250):
ABCD2, ABI3, ABLIM3, AC013264.1, AC023283.1, ADCY7, ATG16L1, ATM, AXIN2, B3GAT1, BCL9L, BEND2, BICDL1, BICRAL, BTN3A1, BTN3A2, BTN3A3, C2CD4D, CACNA1I, CACNA2D2, CAMSAP2, CAPN2, CARD11, CCDC186, CCL5,
CCR5, CCR6, CCR7, CD160, CD163, CD22, CD226, CD6, CDC25B, CDH23, CEP78, CIMAP2, CLEC2D, CLIC3, CLIP1, CMKLR1, CRTAM, CTLA4, CTSS, CX3CR1, CYP1B1, CYTH1, DAPP1, DOCK9, DRC2,
DSC1, DTHD1, E2F3P1, EFCAB14, ENKUR, ENTPD4, EOMES, EP300, EPB41L3, ERN1, FAM153B, FASLG, FBXL16, FCER2, FCMR, FCRL1, FCRL2, FCRL3, FCRL6, FGFBP2, FGL2, GARRE1, GBP1, GIMAP4, GIMAP8,
GLYATL1P2, GNLY, GOLGA4, GPATCH8, GPR155, GPR171, GPR65, GRK5, GVINP1, GZMB, GZMM, HABP4, HFE, HMGB3P32, HOXC4, HPS3, IFNLR1, IKZF1, IKZF3, IL18R1, IL24, IL2RB, IL7R, INPP4A, IQGAP1,
IQSEC1, ITK, ITPKB, ITPR3, JAK2, JAKMIP1, KAT2B, KCTD12, KIAA0040, KIF5C, KLHL14, KLRB1, KLRC2, KLRC3, KLRC4, KLRD1, KLRK1, LILRA1, LILRB1, LMTK3, LY9, MAF, MALT1, MAML2, MAP3K1,
MAP3K7CL, MARCHF1, MAST3, MBP, MEFV, MINK1, MS4A1, MS4A14, MSL3, MYBL1, MYCL, NBPF15, NCOA1, NCR3, NELL2, NLRC3, NLRP1, NPTN, NR3C2, NT5E, OR10G2, P2RX7, P2RY10, PARP15, PATL2,
PBX4, PCED1B, PCSK7, PDE5A, PDP1, PDZD4, PID1, PLCH2, PLCL1, PLEKHA1, PODN, PPP2R2B, PRAG1, PRDM1, PRF1, PTPN4, RAB29, RASGRF2, RASGRP1, RBL2, RESF1, RIC3, RIPOR2, RNASEL, RNF213,
RP11-1094M14.8, RP11-686D22.10, RP11-693N9.2, RP11-75L1.2, RP5-1022E24.6, RPL7AP64, S1PR5, SAMD3, SCIMP, SCML4, SGSH, SGTB, SIGLEC7, SIGLEC9, SIT1, SLAMF1, SLAMF6, SLAMF7, SLC16A6, SLC26A11, SLFN12L, SLFN5, SMCHD1, SNX30, SPTBN5,
SYTL2, SYTL3, TADA2B, TAFA1, TBC1D9, TBX21, TGFBR2, TGFBR3, THEM5, THEMIS, TIGIT, TJP3, TLE2, TLR5, TLR7, TLR8, TMC6, TOMM20P2, TRABD2A, TRAC, TRAF1, TRAJ3, TRAJ6, TRAV12-3, TRAV13-1,
TRAV13-2, TRAV14DV4, TRAV17, TRAV26-1, TRAV4, TRAV8-3, TRBV11-3, TRBV18, TRBV19, TRBV23-1, TRDV2, TRIM69, TSHZ3, TTC16, TTC22, TUBB1, TUT7, WNT1, WWC3, XAF1, ZBTB38, ZCCHC14, ZNF318, ZNF655, ZNF831

Gene list: Characterization Chronic Myeloid Leukemia GSE100026 2
Study: GSE100026
